# Lens Transition Zone Pea3-Depleted GSE137215 1

Organism: Mus musculus
Source: Enrichr library RNAseq Automatic GEO Signatures Mouse
Set type: genes differentially expressed between conditions of a GEO RNA-seq study

Up-regulated or higher (250):
Nlgn1, Limk2, Lpcat2, Mafb, Tagln2, Eif3j1, Atp6v0c-ps2, Ppp1r1a, Bin1, Lratd2, Sytl2, Fancc, Thra, Pdk3, Hddc2, Mxra8, Mpeg1, Tfdp2, Gnao1, Fhl3, Erbb2, Myo10, Rpl3-ps1, Rnf151, Dnaaf3,
Plekhf1, Rps2-ps10, Gpc4, Sox21, BC002163, Jpt2, Diras2, Itgb8, Cited2, Dera, Nab2, Ttc29, Btbd9, Nherf2, Maml2, Nid2, Rdm1, Gemin6, Arln, Dusp18, S1pr3, Rhoc, Cbfb, Stard10, Gm14292,
Pcdhac2, S100a6, Necap2, Tubb6, Rtkn, Fos, Agpat1, Kcna1, Bcat1, Rsph1, Npy, Rcsd1, Dynlt1f, Ahnak, Stat6, Igsf11, 1500009L16Rik, Clybl, Sv2c, Txnip, Csrp1, Carnmt1, Angpt2, S100a10, Synpo,
Npw, E2f1, Rab7b, Mpped2, Ramp2, Tecta, Nbl1, Slc27a3, Eno1, Tuba8, Glo1, Slc35d3, Ppat, Kpna2rt, Slc7a11, Mcm2, Gm16867, Cavin1, Pex19, Uap1l1, Zfp993, Ddah1, Krt90, Ywhaq, Sirpa,
Cyfip1, Sdcbp, Kctd12, Gm28438, A730049H05Rik, Prnp, Myadm, Gm26712, Gm20426, Tmem14c, Cpne7, Des, Aaas, Sft2d1rt, Dlgap1, Hnrnpf, Ankrd13c, Slc12a5, Hat1, Baiap2, Nsg1, Uap1, Plekhb1, Itpkb, Ndufa12,
Isyna1, Prr5l, FUT10, Srbd1, Rab20, Pcdhga8, Arc, Cnp, Fam32a, Ntrk2, Tmem26, Smox, Pdzk1, Colec12, Plagl1, Capg, Rpl34, Gamt, Sowaha, Spaca9, Rprm, Ssbp4, Rragd, Igsf21, Arpc1b,
Plin3, Srrm4, Sgms2, Gnb1, Tusc3, Nherf1, Ctsc, Myl12a, Ube2r2, H2-T10, Col17a1, Jam2, Sox3, Zic5, Anxa2, Pla2g4a, Chst2, Ndnf, Pde8b, Tifa, Amd2, Sardh, Rab31, Zwint, Lgals1,
Fam135a, Igf2, Ptgds, Dync2li1, Tgfb2, Ssbp3, Nxnl2, Rpl30, Tspan17, Nr1d1, Col26a1, Dhh, Galnt7, Rgl1, Lamtor3l, Rnps1-ps, Cacna1h, Col5a2, Acaa2, Pex7, Hmga1b, Hspb8, Lmna, Ndp, Lpar6,
Tnfrsf1b, Nfam1, Zcchc12, Angpt1, Pcolce, Nab1, Ppox, Mab21l1, Tuba1c, S1pr1, Egr1, Sox9, Timp1, Slc39a10, Erdr1x, Gm7658, Tnfrsf12a, Hebp1, Paqr4, Vegfb, Spint1, Eif1ad, Lacc1, Xlr3c, Wnk4,
Slc35f4, Fbln2, Junb, Sh3pxd2b, Rbbp7, Prkcb, Ppihl, Adamts4, Gng2, Col5a1, Nek4, Acot9, 4930444P10Rik, Glo1-ps, Rbbp4, Gm5069, Ucp2, Timmdc1, Gm5345, Bmp2k, Shc3, Tpmt, Atp8b2, Supt16, Lonrf2

Down-regulated or lower (250):
2310030G06Rik 2510009E07Rik 2610005L07Rik 2900026A02Rik 6820431F20Rik Aacs Acot1 Adam12 Adam22 Adamts17 Adamtsl4 Adcy9 Adra2a Adra2c Agtrap Aldh1b1 Alox12 Amigo3 Ank3 Ankrd50 Arvcf Ass1 Atp13a2 Basp1 Bcam
Bche Bfsp1 Bfsp2 Bmp7 Capzb Cckbr Ccl27a Ccpg1 Cd47 Cdk6 Cdkn1c Cgnl1 Chrng Chst12 Cited4 Col13a1 Coq8a Cpeb1 Crybb2 Crygf Ctdspl Ctnna2 Cttnbp2 Cyp26a1 Cyp4f13
Cyth1 Degs1l Dnajc1 Dnajc6 Dpy19l1 Dynlt1-ps1 Dynlt1b Emc1 Eno1b Enpp4 Enpp5 Hlf Epb41 Epb41l3 Epb41l4b Epha2 Epn3 Etv1 Etv5 Ext1 Eya1 Fah Fam107b Fam110b Fam114a1
Fbxo17 Fbxo44 Fbxo9 Fgfr1 Fgfr3 Fgfrl1 Fibin Frem2 Fstl1 Gabrq Gas6 Gas7 Gata3 Gdpd1 Gfra2 Gm11427 Gm14308 Gm15459 GM20388 Gm4366 Gm4735 Gm4742 Gm5855 Gm6166 Gm6969
Gm7353 Gm7785 Gm8730 Gm9726 Gpm6b Gpr160 Grid1 Grifin Gstm1 H2-DMb1 H2-T24 H2af-ps2 H2bc12 H2bc13 Hacd4 Hddc3 Hivep3 Hpn Hspb3 Icam2 Id4 Igdcc4 Igf2r Igsf9 Il11ra1
Jag1 Kcnh1 Khdrbs3 Klhl21 Kras Lamb1 Ldlr Leprotl1 Lingo3 Lonrf1 Lrrfip1 Man1c1 Mapre2 Mb21d2 Mbtps2 Mcub Med18 Megf9 Mims2 Mpv17l Mtor Mturn Myo1b Myrf Ncam1
Ndufa12-ps Ndufs5 Necab3 Nedd4l Nek3 Nek7 Ngfr Nid1 Nomo1 Nuak1 Ogfrl1 Ogn Osbp Padi4 Pcsk6 Pcyox1 Peak1 Perp Pigv Poln Polr1has Pon2 Prkab2 Prrt4 Ptgfr
Ptn Pmp22 Pxn Pygl Rab27b Rasl12 Raver2 Rbm45 Retreg3 Rftn1 Rgl2 Rmc1 RP24-364D22.5 Rpl15-ps3 Rpl3 Rpl34-ps1 Rps2 Rspo1 Rtn2 S100pbp Samd5 Selenon Septin9 Sfi1 Sgsh
Sh3bp5 Shb Slc1a4 Slc26a11 Slc35f6 Slc7a4 Slit3 Smco3 Smpd1 Snap29 Snapc3 Snn Sorl1 Sort1 Spry2 Spsb1 Sspo Ssx2ip Stac2 Tacc2 Tbc1d25 Tbc1d9 Me1 Telo2 Tent2-ps1
Tfeb Tgfbr3 Tmcc3 Tmem108 Tmem123 Tmem181b-ps Tmem200b Tmem252 Tmem40 Tnfrsf19 Tnni1 Trib1 Trim5 Triobp Tsc2 Ttc7 Vstm4 Wnt7a Xk Ypel2 Zfp385a Zfp955b Zfp982 Zfp984 Zmat4

Study: GSE137215
